Alectinib
Homo sapiens, Enrichr library LINCS L1000 Chem Pert Consensus Sigs

Set type: genes differentially expressed after treatment with a drug or compound
Resource: https://maayanlab.cloud/sigcom-lincs/#/Download

Up-regulated or higher (247):
SCGB2A1, FBXW2, CSRP2, DBF4, LMNB1, HK3, FXYD3, OAS1, GGH, CHI3L2, KIF11, HERC5, TENT5A, PCDH9, NQO1, PKIA, NRN1, ZFAND5, CDC7, ADORA2B, GZMB, ARPP19, KRT15, CNR1, IL13RA2,
EDN3, S100A12, SOBP, PLIN2, POPDC3, ACAT2, IFIT5, CCNA2, PLAC8, SLC2A5, IFIT3, FGR, PRAME, STAT1, MYBL1, GAP43, CDH19, HMGB2, SRSF1, CENPF, C5AR1, CHST2, FCN1, MNDA, NAMPT,
GPM6B, CHI3L1, OAS3, CXCL10, SCN3A, GALNT6, KANK1, LAMP3, BTG3, PBK, RRS1, ANXA1, CCP110, MMP9, TREM1, S100P, GNA13, DKK1, GAPDH, SLC2A1, IGFBP5, SMAD1, PSMB7, PGD, SLC14A1,
TPM4, CHIT1, UGP2, HSP90AA1, LMO4, GNE, PI3, ASCL1, TYRP1, PGAM1, ADM, PSRC1, ZIC1, TCN1, PHLDA1, MAN1C1, IFIT1, KRT13, DLD, GNG4, S100A8, KRT5, HAS2, NELL2, TPX2,
ID4, LPL, AQP9, CANX, S100A7, PTCH1, CALML3, CA12, SCGB1D2, TRIM9, CALML5, LEF1, ARG1, CRISP3, BCAT1, HK2, CD59, TMPO, CEACAM8, FOXG1, MMP8, CEP55, IL33, TAF1A, RRP15,
HMOX1, HEY1, CLCA4, CHPT1, CKAP4, NTRK2, SCGB2A2, MME, NES, ROBO1, PLCB1, SET, SPRY2, FZD10, PUS7, IPO7, IFI27, KRT23, SLC2A3, BCL2A1, AUTS2, DNAJA3, SLC5A6, TFAP2C, CEACAM6,
GPRC5A, PRPF4, PTX3, EIF5, TOP2A, DKC1, CCDC47, PLBD1, ENC1, NECAP1, KRT14, TSPAN7, HILPDA, RSAD2, RHOBTB3, CAPN2, IL1RN, PTPRZ1, SERPINB2, MEIS2, AKAP1, IFI44, S100A9, PCOLCE2, IFI44L,
RGS20, CRCT1, MX1, CDO1, LMO3, MYD88, USP18, HNRNPH3, ASPM, DEPDC1, GABPB1, APOL3, GNAS, PALMD, KIAA1549L, ZNF750, AQP3, RAD23B, PTGES, KIF20A, GSPT2, SPINK5, WIF1, DPYD, ARPP21,
SPDL1, RRM2, BAALC, KCNN4, CCNF, HSPA5, DNAJA1, FABP7, CRLF3, CORO2B, GAD1, INHBB, IFRD1, HERC6, SLC26A2, TMEM158, DLGAP5, BMP7, DAZAP2, CEACAM1, KRT6A, CSTA, DHRS3, ANP32A, SPRR3,
FAM120A, NUDT4, PPM1H, APOBEC3A, CNPY3, PIP5K1B, EMP2, PDE4B, KLHDC8A, CENPE, GABRP, KIF18B, CD14, CAV1, LTF, ATAD2, GLUL, KLK11, LAMA4, RAD51C, PKP1, OAS2

Down-regulated or lower (249):
ABCA2, ABCA7, ABCB1, ACAA2, ACADVL, ACAT1, ACKR3, ADIRF, AGT, AKR1C3, AKR7A2, AKR7A3, ALDOB, AMDHD2, ANKRD10, ANXA4, ANXA5, AP1G2, AP2A2, APOA4, AREG, ASMTL, ASPN, ASRGL1, ASS1,
ATG2A, ATP5F1D, BAD, BBS1, BCAM, BIK, BLNK, C1QTNF3, C3, CAPN1, CCL11, CCN1, CCN2, CCS, CD151, CD180, CD81, CDK2AP2, CDKN1C, CDR2L, CFB, CHPF, CILP, CLDN3, CLEC3B,
CNN1, COL10A1, COL14A1, COL16A1, COL18A1, COL5A1, COMP, CPT1A, CTSF, CTSH, CXCL14, CXCL2, DAAM2, DALRD3, DES, DIXDC1, DLK1, DNAJC4, EFEMP2, ELN, EPCAM, EPPK1, EPS8L2, EVA1B, FAAH,
FADS3, FARP1, FBLN1, FBXO2, FDXR, FGB, FHL2, FIBP, FILIP1L, FKBP2, FLT3, GAA, GALNT11, GAMT, GAS6, GMDS, GOLGA8A, GOLGA8H, GOLGB1, GPR137B, GRB14, GREM1, GSN, GSTM3, GSTP1,
HIP1R, HMG20B, HOOK2, HOXC6, IGF1, ILK, IMPA2, INHBA, ISYNA1, ITGAV, KCNJ16, KCNQ1, KRT18, KRT8, LAMA5, LAMB2, LGALS4, LGR4, LOXL1, LRP10, LSM5, LTBP3, LTBP4, LYN, MAGED2,
MAP7, MATN2, MEIS1, MFAP5, MGAT4B, MICAL1, MICAL2, MMP1, MORN1, MSLN, MT1E, MT1F, MT1X, MUC2, MXD4, MXRA5, MXRA7, MYO6, MYRF, MZT2A, NADSYN1, NAXD, NBL1, NDUFV1, NEFM,
NID2, NINJ2, NME3, NNMT, NPDC1, NPEPL1, NUTF2, OBSL1, OGDHL, OPLAH, P4HTM, PALLD, PARD6A, PBLD, PCCA, PCSK6, PDGFC, PDGFD, PDGFRL, PDLIM7, PDZK1, PDZK1IP1, PFKL, PHACTR2, PHLDB1,
PLA2G2A, PLAAT3, PLCB3, PLCG2, PLEC, PLXNB1, PLXNB2, POFUT2, PTGIS, RAB40B, RABAC1, RAMP1, RAP1GAP, RARRES2, RASSF2, RASSF4, RASSF7, RBKS, RBM47, RCN3, REG1A, REG1B, REG3A, RGS10, RGS5,
RHOD, RNH1, SEL1L3, SELENOP, SEMA3B, SERPINH1, SESN1, SEZ6L2, SFRP4, SIDT2, SKAP2, SLC25A1, SLC37A4, SLC3A1, SLC46A3, SLC67A1, SMTN, SPATA20, SPATA2L, SPINK1, SPINK2, SPINT1, SPINT2, SPON1, SSH3,
STK25, SYNGR2, TAX1BP3, TFF1, THBS1, THBS2, THBS3, THY1, TIMM13, TLE2, TM7SF2, TMC6, TMEM134, TMPRSS3, TMT1A, TNFSF13, TNNT1, TOX3, TRAPPC6A, TRPM4, TSPAN4, TST, VCAM1, VEGFB
